Silenced gene: GMPR2
Species: Homo sapiens
Database: CM4AI KOLF21J CRISPRi Gene Perturbation Atlas, Harmonizome

Up-regulated genes (262):
ABHD1 ACOT12 ACP7 ACVR1C ADAM29 AFAP1 AFG3L2 AGAP2 AGAP4 AGER ALDH4A1 ANGPTL3 ANKRD30BL ANKS4B APAF1 APOA1 ARHGAP28 ARHGAP9 ARK2C ASAH2 ASB9 B3GNT3 BATF3 BDKRB2 BDP1
BFSP2 BIRC7 BMX BTNL3 C1QL2 CCDC120 CCDC159 CCDC177 CCDC92 CCDC9B CCSER2 CEACAM16 CFAP45 CFAP61 CHRAC1 CHRFAM7A CHRNA4 CITED1 CLNK CMTM5 COL11A2 CPHXL CRAT CST11 CXCR6
CYP26A1 CYP2F1 CYP4F12 CYP51A1 DCST2 DDX4 DEFB107B DEPTOR DGAT2L6 DLX3 DNAH1 DOK7 DPYSL4 DRC7 EBI3 EDAR EOLA1 ERCC6 EREG ERVW-1 FAM86B2 FER1L6 FFAR2 FGF17 FOSL2
GEMIN4 GFRA3 GJB1 GOLGA8M GPR150 GPR6 GPR78 GREP1 GSG1 GUK1 HCRTR2 HELQ HEPN1 HEY2 HPR HSD17B13 HSPA2 ICAM5 IFI16 IFI27 IGSF22 IL17RA IL23A INIP ISL2
ITGA10 IZUMO3 JSRP1 KCNA6 KCNIP3 KLF4 KLHL17 KLK11 KRTAP5-11 LAMB4 LAPTM4B LCP1 LHX1 LINC02798 LMX1B LOC107986837 LOC112694756 LRRC38 LRRC43 LYNX1 LYPD3 MAGEB17 MAGIX MAL MANSC4
MATCAP1 MAVS MCEE MINDY4B MLANA MLIP MMRN2 MOG MORN5 MPIG6B MPP4 MSL1 MTDH MTTP MVB12A MYOM3 NAV3 NCMAP NHLH2 NKX2-5 NLRC3 NME3 NPM2 NR1D1 NR1D2
NRROS ODAPH OR56A3 OR5A1 OR6B1 PAG1 PCDHB16 PDE6A PECAM1 PGBD4 PGM5 PITX1 PKD2L1 PLA1A PLCD4 PLET1 PLK5 PLVAP PMP22 PNLDC1 PRG2 PRPF19 PRR4 PRSS50 PTPN22
PXT1 RASAL3 RBM46 RCSD1 RHOJ RIPOR1 RNF113B RRP7A RSPH1 SBK3 SERPINA5 SERPINB2 SERPINC1 SEZ6L SFSWAP SGCZ SIAE SKOR2 SLC10A4 SLC18A1 SLC22A7 SLC23A3 SLC28A1 SLC2A4 SLC36A2
SLC61A1 SMARCA2 SNAI1 SNTN SOX7 SP100 SPHKAP SPINK1 SPINK13 SPINK4 SPINT4 STAR STBD1 SUSD3 SV2B TAS1R1 TAS2R19 TCF15 TCIM TECRL TEKT2 TEX35 TFEB TFPI TGFB3
THPO TIGD1 TIGD3 TIPRL TLCD5 TLR5 TM6SF2 TMC2 TMEM151A TMEM154 TMEM225B TMPRSS11D TMPRSS5 TMX2 TNFAIP8L2-SCNM1 TNNI2 TNNI3K TOP6BL TPBGL TPPP TPRA1 TSHZ1 TTR TUB UBA2
UBN1 UGT2B7 USP6NL UTS2R UVRAG VPS4B ZCCHC14 ZFP3 ZIC4 ZNF233 ZNF24 ZNF843
